Perturbed factor: TCF4 (DataSet_01_185)
Organism: Homo sapiens
Source: KnockTF
Method: differential expression after knockdown or knockout of a transcription factor or cofactor; direction is not given

Most changed genes, in the source's order (500):
PCDH8, CASP1, HCP5, SPARCL1, DPT, CH25H, TNFSF10, GBP3, RIT2, CCL5, PTHLH, IDO1, GAPDH, FZD4, KIF6, SLC35D3, PLAAT4, DDIT3, TMEM140, ANGPTL4, IFNL1, TRIM38, TENT5A, PRSS23, SP140,
IGFBP5, EGR1, PSMB9, ISG20, NGF, MOCOS, GRB10, SCLY, IFIT2, SCG2, GSDMD, LMO2, JAK2, STX5, DAND5, C6orf141, CASP4, PSMB10, IGF2, SACK1A, IL4I1, VAMP5, TCF4, NEDD9, TRAPPC3L,
ZNF467, RTP4, HLA-DOB, SQOR, NANOS1, APOBEC3G, CTSS, IFNL3, PTN, HLA-E, BMP7, SORBS2, SLC12A7, NT5C3A, SP140L, DACH1, MVP, MT1M, ZNF761, FOS, WARS1, HOXB8, MT1H, NTRK1, ECEL1,
GMPR, RNF114, IFI27, IFITM1, CD38, RTP5, IL15, IFIT1, SMPDL3B, CD68, MX2, RSAD2, HTR2B, LY6S-AS1, STAT2, APOC3, TRARG1, HLA-F, MEF2C, KIR3DL3, ADAMTS9, C1R, MSX1, HMGCL, SAMD9,
MT2A, SPATA6L, ATP6V1C1, GRB14, SERPINF1, ARHGAP29, RNF149, NR3C1, ELF1, BCL2L13, CREM, FAM111A, NDUFB4, PPP1R15A, NUAK2, TRIB3, NEUROG2, PDE7B, LRRN1, TFPI2, SP110, VASH2, ISG15, HS3ST2, HNF4G,
C21orf91, ENDOD1, HRG, SERPINE1, DHRS3, NIBAN1, IRF1, CDK6, H19, MFAP4, NTNG1, ZNF496, DHX58, PLSCR1, MAP3K5, FBXO6, APOBEC3F, OTUD1, GDF15, FJX1, LRFN2, GRM8, SP100, DMRTA2, TMEM270,
FILIP1L, IFI35, ERAP1, NOD1, PAK5, IFI30, CEBPB, IFI44L, TREX1, IFI16, C6orf62, STK31, CFAP53, IFT74, PARP10, ARHGAP15, PATL1, SPOCK1, TAP1, PLK2, CDKN1C, TAC3, STAT1, ZBTB42, TNFAIP6,
CMPK2, SOX11, TFAP2B, NOTCH4, F2R, NAT16, SEMA3A, PFN2, MT1B, BATF2, MAOB, HSCB, CSGALNACT1, RNF13, THSD4, XRN1, OTOR, KIF19, PLXDC2, DNAJC22, C4orf33, SHFL, SLC4A7, NFIB, ELAPOR1,
SH3BP5, PLA2G5, SLC22A4, SNAI2, NTS, IFI44, CADM1, PI4K2B, BTN3A3, FAM171B, CXCL16, SDC2, HCG27, IBTK, CLSTN2, INHBA, GPR37, PLEKHA4, ASCL1, TRAFD1, KMO, DNAJC12, TKTL1, APOL2, CIMIP2C,
AIM2, EHD4, C6, OAS3, ARHGEF2, CFAP90, B2M, LAMP3, EDEM1, VGF, AZIN2, PALLD, CFB, IL7, ZFP36L2, SYNJ2, MTURN, NEK7, BIRC3, SLC2A12, RILP, SIT1, RAB40B, AMDHD1, GTPBP1,
PRKX, CHRM3, IFI6, PSME1, CDCA7L, NEXN, TNS3, LONRF2, LRRC75A, MAP3K8, SGK1, SDCBP, SLC16A10, SLC27A2, TGFBR2, SLC10A4, SIDT2, SYTL2, FAR2, TMEM86A, TNFRSF14, PSMB8, MT1A, SBK2, OAS1,
RRM2, LRP8, PELO, EXOSC5, LRP1, SSTR2, ATF3, LAP3, PTPRU, SACS, KCNAB1, GCH1, AKAP7, FTL, BAMBI, ETV6, FADS6, STMN1, BTN3A2, LNP1, ACSBG2, HGF, H1-8, CIB3, KLHDC7B,
TLR1, LMOD2, TIMP3, FAM78A, LINC02875, EFS, PPM1K, TTC3, MYC, GADD45G, SHQ1, KCTD12, USP18, IFIH1, NPPA, C17orf67, SHISAL2A, LMO3, TMEM41A, LRG1, LNPEP, MCTS1, PAQR8, LMNB1, CALCOCO2,
UNC93B1, ANXA8L1, SPTBN5, CHST9, H1-0, LPAR3, PER3, AHSA2P, DNER, BMPR1A, OLFML3, KCNA5, OPTN, XAF1, DNAI4, ITGA6, HEXD, ABCB1, TKT, NCAM2, PIH1D2, PROKR2, FKBP11, GFOD1, ZNFX1,
CX3CL1, PARP9, CCDC137, LINC00596, CRTAC1, DCP1B, FNBP1L, SNAI1, H4C5, CCR5, RSPO1, TMEM100, SIDT1, RB1, AKAP5, CBR3, FAXC, RPL22L1, RASGRP3, SESN2, PLCE1, UBE2L6, STS, MGLL, ADORA2A,
GPR37L1, DYNC1I1, CYTH1, USP44, PCOLCE2, DDO, RRM2B, FRMD3, PRUNE2, CDC14A, UXS1, PPP1R14D, NUB1, UBXN2A, CGNL1, SLC35F3, RUSC1-AS1, WDFY1, TRIM26, IFIT5, NDRG4, YWHAG, BST2, PIM3, TUBB2B,
ABTB3, RAB20, DTX4, ADARB1, SERPINB8, CD274, CFAP144, TMEM81, SMAP1, FBXO40, TMEM62, BICD1, JAG1, SYTL3, TATDN1, ATP23, MX1, HS2ST1, CABIN1, PRKAG2, C11orf21, DENND1B, ETV3, AHI1, ANKRD53,
CDH2, MARVELD1, RAX2, SSPOP, ITSN1, SAR1A, RASGRP2, HLA-A, ZMYND12, PMAIP1, SNX25, DAO, TMEM87B, RAB24, TNFAIP2, DOK4, SH2B1, BRIP1, TFCP2L1, TSPAN2, C11orf42, EIF4A1, HLA-G, AHCY, LINGO2,
TLE1, FOXO3B, TXNIP, PROZ, MAN2A2, USP2, FGFBP2, MET, ABLIM1, ZNF804A, EVA1A, CRYBA4, PGA3, IFT70A, POLR1E, ALCAM, SLC66A3, CFAP91, TAP2, GPR61, FAM120A2P, ENC1, PITPNC1, SYT7, CCNA1,
CEACAM3, CDK5R2, STK32C, IFT70B, ELMO1, MLKL, CCDC42, DPYS, CTSO, KRT17, DDX60L, TMEM220, RPL7A, NIPSNAP1, TLCD3B, CCDC3, KCNQ4, RBCK1, DTX3L, TTLL12, LDHAL6A, SRGAP1, FYTTD1, RNF6, NETO2
